Gene list: CPC006 SW620 6H-ag14361-25.0
Species: Homo sapiens
Database: Enrichr library LINCS L1000 Chem Pert
Set type: genes differentially expressed after treatment with a drug or compound
Resource: https://clue.io/

Up-regulated or higher (97):
ATP6V0E1 GOLPH3L LOC220594 ABCA6 ARHGAP35 KIF18B BNIP3 RAB3GAP2 NAXD ICAM1 EIF1AX VCAM1 ADCY2 ENDOU EFCAB11 BTF3P11 ALDH18A1 NTRK3 CAPG FAM234B XPNPEP2 RTN3 ANO1 LOX KLHL27
ADD3 NPM1 BTBD7 FYN BECN1 GP2 AKR1C3 HLA-DQB1 HNRNPA3 EPAS1 CRCP FHL2 RASA1 DLG1 ASMTL-AS1 ACTC1 BNIP3L HOXA10 FRMPD1 CCND3 RSRP1 CCR1 COX16 KMO ALDH6A1
MFNG CCN2 ABCA5 KAZALD1 EHD1 COL4A6 ATXN2L ACACA LMX1B KNL1 FXYD5 CMA1 GSK3A CYFIP1 ART3 HNRNPL RAD51C NALF2 GREM2 TCOF1 SLC27A3 SLC25A46 FTSJ1 GYG2 GREM1
FGA GAR1 IPPK HINT1 LTA GRIA3 ADCK2 RMC1 ATP2A3 DNAJC24 CLCNKB NOS2 GDI2 ANAPC5 DNPH1 LMO4 CLIP1 ANO2 ADSL HCG4B NFIB CDC25B

Down-regulated or lower (87):
- ABR (ABR activator of RhoGEF and GTPase)
- ACAA2 (acetyl-CoA acyltransferase 2)
- ACHE (acetylcholinesterase (Yt blood group))
- ADAMTS7 (ADAM metallopeptidase with thrombospondin type 1 motif 7)
- AGK (acylglycerol kinase)
- AGPAT5 (1-acylglycerol-3-phosphate O-acyltransferase 5)
- AKAP13 (A-kinase anchoring protein 13)
- AKR7A3 (aldo-keto reductase family 7 member A3)
- AKT3 (AKT serine/threonine kinase 3)
- ALDH4A1 (aldehyde dehydrogenase 4 family member A1)
- AMPD3 (adenosine monophosphate deaminase 3)
- ANKRD12 (ankyrin repeat domain 12)
- APOC1 (apolipoprotein C1)
- APPBP2 (amyloid beta precursor protein binding protein 2)
- ARG2 (arginase 2)
- ASIC2 (acid sensing ion channel subunit 2)
- ATP2C1 (ATPase secretory pathway Ca2+ transporting 1)
- ATP6V0E1 (ATPase H+ transporting V0 subunit e1)
- AURKA (aurora kinase A)
- B3GALT1 (beta-1,3-galactosyltransferase 1)
- BCLAF1 (BCL2 associated transcription factor 1)
- BIN1 (bridging integrator 1)
- CA14 (carbonic anhydrase 14)
- CCNB2 (cyclin B2)
- CD40 (CD40 molecule)
- CD6 (CD6 molecule)
- CD81 (CD81 molecule)
- CDC16 (cell division cycle 16)
- CDC20 (cell division cycle 20)
- CELF2 (CUGBP Elav-like family member 2)
- CEP72 (centrosomal protein 72)
- CLN3 (CLN3 lysosomal/endosomal transmembrane protein, battenin)
- COPS8 (COP9 signalosome subunit 8)
- CRBN (cereblon)
- CRYGB (crystallin gamma B)
- CRYGC (crystallin gamma C)
- DNMT3A (DNA methyltransferase 3 alpha)
- EGFR (epidermal growth factor receptor)
- EP300 (EP300 lysine acetyltransferase)
- ERC2-IT1 (ERC2 intronic transcript 1)
- ERGIC3 (ERGIC and golgi 3)
- EXOG (exo/endonuclease G)
- FFAR2 (free fatty acid receptor 2)
- GALNT10 (polypeptide N-acetylgalactosaminyltransferase 10)
- GJB5 (gap junction protein beta 5)
- GLP2R (glucagon like peptide 2 receptor)
- GOLT1B (golgi transport 1B)
- H2BC8 (H2B clustered histone 8)
- HDLBP (high density lipoprotein binding protein)
- HES1 (hes family bHLH transcription factor 1)
- HK1 (hexokinase 1)
- HRC (histidine rich calcium binding protein)
- HS3ST3A1 (heparan sulfate-glucosamine 3-sulfotransferase 3A1)
- HSPH1 (heat shock protein family H (Hsp110) member 1)
- HYAL4 (hyaluronidase 4)
- ICAM3 (intercellular adhesion molecule 3)
- IGHM (immunoglobulin heavy constant mu)
- INE1 (inactivation escape 1)
- ITGA8 (integrin subunit alpha 8)
- ITGBL1 (integrin subunit beta like 1)
- KLHL21 (kelch like family member 21)
- LARP1 (La ribonucleoprotein 1, translational regulator)
- LASP1 (LIM and SH3 protein 1)
- LGALS14 (galectin 14)
- MELK (maternal embryonic leucine zipper kinase)
- MSX1 (msh homeobox 1)
- MYDGF (myeloid derived growth factor)
- NPEPL1 (aminopeptidase like 1)
- NPR2 (natriuretic peptide receptor 2)
- NR3C1 (nuclear receptor subfamily 3 group C member 1)
- NUP62 (nucleoporin 62)
- NUSAP1 (nucleolar and spindle associated protein 1)
- OR10J1 (olfactory receptor family 10 subfamily J member 1)
- OSBPL7 (oxysterol binding protein like 7)
- OTUB1 (OTU deubiquitinase, ubiquitin aldehyde binding 1)
- PAFAH1B3 (platelet activating factor acetylhydrolase 1b catalytic subunit 3)
- PKLR (pyruvate kinase L/R)
- PLXNA1 (plexin A1)
- RBKS (ribokinase)
- REEP4 (receptor accessory protein 4)
- RGS5 (regulator of G protein signaling 5)
- RPA1 (replication protein A1)
- SLC19A4P (solute carrier family 19 member 4, pseudogene)
- SNHG20 (small nucleolar RNA host gene 20)
- SOX11 (SRY-box transcription factor 11)
- STMN1 (stathmin 1)
- ZNF669 (zinc finger protein 669)
